# Stimulated igm cpg scrambled comparing, PMC5768180 (Table2)

Organism: Homo sapiens
Source: Enrichr library Table Mining of CRISPR Studies
Set type: hits from tables of published CRISPR screens

Genes (18):
ADAMTS7, ARL4C, BATF3, CAPN2, CHI3L1, CR2, FLNA, GCA, HAPLN3, ID3, LILRA4, LMNA, LPXN, LTA, MYBL2, NR4A1, NR4A2, SLC2A5

Study: PMC5768180
